Gene set: Vaccine utilizing smartpools vero screened, PMC5332008 (Table2)
Species: Homo sapiens
Database: Enrichr library Table Mining of CRISPR Studies
Study: PMC5332008
Set type: hits from tables of published CRISPR screens

Genes (19):
- COX20 (cytochrome c oxidase assembly factor COX20)
- CDK6 (cyclin dependent kinase 6)
- CRISP3 (cysteine rich secretory protein 3)
- DPH7 (diphthamide biosynthesis 7)
- CFAP58 (cilia and flagella associated protein 58)
- WDR62 (WD repeat domain 62)
- CCDC191 (coiled-coil domain containing 191)
- LRGUK (leucine rich repeats and guanylate kinase domain containing)
- RFXAP (regulatory factor X associated protein)
- IQCN (IQ motif containing N)
- NAT9 (N-acetyltransferase 9)
- GRPR (gastrin releasing peptide receptor)
- MAPK6 (mitogen-activated protein kinase 6)
- COQ9 (coenzyme Q9)
- GEMIN8 (gem nuclear organelle associated protein 8)
- SVOPL (SVOP like)
- RAD51AP1 (RAD51 associated protein 1)
- NDUFA9 (NADH:ubiquinone oxidoreductase subunit A9)
- NEU2 (neuraminidase 2)
